# Transmembrane Receptors Encoding Genes Enriched In Newly Formed Oligodendrocytes PMID25186741

Organism: Mus musculus
Source: Enrichr library HDSigDB Mouse 2021
Set type: gene signatures collected for Huntington's disease research
Resource: https://www.hdinhd.org/

Genes (20):
Casr, Ddr1, Efnb3, Ephb1, Erbb3, Gpr17, Gpr37, Gpr62, Grik2, Grik3, Il1rap, Lpar1, Omg, Pdgfra, Plxnb3, Prkcz, Ptpre, S1pr5, Sema4d, Sema5a

Study: PMID:25186741
